# ENC1

Organism: Homo sapiens
Source: Harmonizome dataset CM4AI KOLF21J CRISPRi Gene Perturbation Atlas
Set type: gene perturbation
Association: gene-gene perturbation associations by differential expression of gene A following perturbation of gene B
Measurement: gene expression by RNA-seq

ectodermal-neural cortex 1 (with BTB domain). This gene encodes a member of the kelch-related family of actin-binding proteins. The encoded protein plays a role in the oxidative stress response as a regulator of the transcription factor Nrf2, and expression of this gene may play a role in malignant transformation. Alternatively spliced transcript variants encoding multiple isoforms have been observed for this gene. [provided by RefSeq, Feb 2012] (NCBI Entrez Gene Database, 8507)

Increased expression (225):
CFHR3, PNMA5, DDN, GJB1, FOXR1, PAX3, SIGLEC1, MSC, RSPO3, SCNN1G, PBOV1, TMEM151A, PRSS41, COX4I2, SELPLG, TNFRSF13B, LRRD1, SLC6A7, VWA5B2, GPR52, ENTHD1, TMEM176B, GLUD2, SHCBP1L, SLC23A3,
ABCA8, GPAT2, FAM9C, NR4A3, FGF9, BTBD18, PODN, SOST, NPR3, CD33, MPP4, SPACA3, CA1, SP7, NCKAP1L, KHDC3L, KIAA2012, CPB1, C8orf74, LGI3, BMP3, AIRE, MS4A12, RPS21-DT, STING1,
H2BC1, TMIGD1, PKD2L1, APOBEC3H, IFIT1B, TNFSF8, WNT16, DOK2, SPATA25, CCN3, TMEM271, C8orf90, LOC124904411, LOC124903372, CFAP97D2, STPG3, H2BW2, TMEM270, ODAPH, ACOD1, CCDC198, UGT2B4, PCDHGC5, CLEC3A, CHRD,
IRF8, KLHL31, PCDHA7, CAPN14, RAB44, ACTL10, RS1, TBX20, CCR6, WNT11, FGFBP2, CLDN22, KCNT1, SLAMF6, NHLRC1, OVOL3, DNASE2B, OR11A1, POLR2B, AMHR2, SLC22A16, EPO, GLOD5, EMX2, SLC7A9,
CAMK2A, GOLGA6A, LAIR2, C10orf71, SPATA3, C16orf78, CTAGE9, SPATA31E1, CXCR6, LPAR5, DBX2, TMIGD2, SLFN12L, TFAP2A, OXGR1, ZNF541, ADGRA1, GRK1, EVPLL, RASGRP3, DNTT, CYP2D6, MOBP, SERPINB3, KCNA7,
ESPNL, HPGDS, WNT2, GJC2, OR52N4, CD28, LHX5, ZIM2, SEC14L3, UNCX, FBXO40, FBXO47, ZFP92, TH, XIRP1, VAV1, NR5A1, CFI, SLC7A4, GPD1, SDSL, CD80, CD8A, TGM1, TMPRSS15,
ANKRD1, AGBL4, ABCD2, PTPN7, GRAPL, SULT1C3, PGPEP1L, FITM1, ASCL2, NLRP5, GGN, LRRC74A, BANF2, TTC36, TRPM5, TMEM86A, CHAT, MMP13, HSD17B13, LONRF2, ATP1A4, VAT1L, ARHGEF39, PPP1R3G, KLHL9,
SCN8A, PEX11B, SYNGR1, CAPS2, MRPS2, GOLGA5, HPD, ITGB4, RARRES2, KLF15, GALM, DLG1, PJA1, RILP, POP1, ACAN, CLIP2, LGALS1, MXI1, TRNT1, UPK3B, MED1, NANOG, PRG2, MRPL18,
TOP3B, ADCY7, GDF5, HHEX, HAO2, ACP3, HTR4, KCNIP1, SUMO1, LSAMP, MROH6, OR14A16, NCOA6, CLRN1, RIMBP2, ZNF626, EPHA7, ARL13B, SDCBP, SFRP2, CSTB, MYL9, FAM241B, DHRS2, CCK

Decreased expression (110):
- IRF2-DT (IRF2 divergent transcript)
- F2 (coagulation factor II, thrombin)
- ETV6 (ETS variant transcription factor 6)
- SLC10A6 (solute carrier family 10 member 6)
- ARID5A (AT-rich interaction domain 5A)
- NRSN1 (neurensin 1)
- TMEM184A (transmembrane protein 184A)
- NLRP3 (NLR family pyrin domain containing 3)
- MSANTD1 (Myb/SANT DNA binding domain containing 1)
- CLCNKA (chloride voltage-gated channel Ka)
- MFNG (MFNG O-fucosylpeptide 3-beta-N-acetylglucosaminyltransferase)
- RNF222 (ring finger protein 222)
- PLGLB1 (plasminogen like B1)
- RUFY4 (RUN and FYVE domain containing 4)
- DRP2 (dystrophin related protein 2)
- OPRL1 (opioid related nociceptin receptor 1)
- ADAM33 (ADAM metallopeptidase domain 33)
- PNLIPRP2 (pancreatic lipase related protein 2 (gene/pseudogene))
- PLCZ1 (phospholipase C zeta 1)
- PCP4L1 (Purkinje cell protein 4 like 1)
- SLC22A8 (solute carrier family 22 member 8)
- LTF (lactotransferrin)
- VCX3A (variable charge X-linked 3A)
- TACSTD2 (tumor associated calcium signal transducer 2)
- NPIPB9 (nuclear pore complex interacting protein family member B9)
- CFAP99 (cilia and flagella associated protein 99)
- RAB43 (RAB43, member RAS oncogene family)
- FAM153A (family with sequence similarity 153 member A)
- SYCP1 (synaptonemal complex protein 1)
- CD5 (CD5 molecule)
- ZMYND15 (zinc finger MYND-type containing 15)
- TMEM132D (transmembrane protein 132D)
- CCNA1 (cyclin A1)
- C1orf105 (chromosome 1 open reading frame 105)
- CNR1 (cannabinoid receptor 1)
- BTNL2 (butyrophilin like 2)
- MAMDC4 (MAM domain containing 4)
- C10orf105 (chromosome 10 open reading frame 105)
- GOLGA6D (golgin A6 family member D)
- TMPPE (transmembrane protein with metallophosphoesterase domain)
- PCDH17 (protocadherin 17)
- CPNE8-AS1 (CPNE8 antisense RNA 1)
- PDZRN4 (PDZ domain containing ring finger 4)
- ARID4A (AT-rich interaction domain 4A)
- NACAD (NAC alpha domain containing)
- C5orf58 (chromosome 5 open reading frame 58)
- RADX (RPA1 related single stranded DNA binding protein, X-linked)
- RPS6KA1 (ribosomal protein S6 kinase A1)
- NAA35 (N-alpha-acetyltransferase 35, NatC auxiliary subunit)
- ENO4 (enolase 4)
- PDP2 (pyruvate dehydrogenase phosphatase catalytic subunit 2)
- MEX3A (mex-3 RNA binding family member A)
- ZNF491 (zinc finger protein 491)
- ANKRD7 (ankyrin repeat domain 7)
- PGAP3 (post-GPI attachment to proteins phospholipase 3)
- GALNTL6 (polypeptide N-acetylgalactosaminyltransferase like 6)
- HEPHL1 (hephaestin like 1)
- FBXO4 (F-box protein 4)
- TRAF2 (TNF receptor associated factor 2)
- PCDH11X (protocadherin 11 X-linked)
- MRPS21 (mitochondrial ribosomal protein S21)
- GRIN2C (glutamate ionotropic receptor NMDA type subunit 2C)
- IGFL4 (IGF like family member 4)
- USP31 (ubiquitin specific peptidase 31)
- PLIN4 (perilipin 4)
- ZNF200 (zinc finger protein 200)
- LSM11 (LSM11, U7 small nuclear RNA associated)
- SYNPR (synaptoporin)
- SKAP1 (src kinase associated phosphoprotein 1)
- ACP6 (acid phosphatase 6, lysophosphatidic)
- ATF2 (activating transcription factor 2)
- TRHDE (thyrotropin releasing hormone degrading enzyme)
- DHPS (deoxyhypusine synthase)
- WDR74 (WD repeat domain 74)
- TRPS1 (transcriptional repressor GATA binding 1)
- C9orf85 (chromosome 9 open reading frame 85)
- KRT19 (keratin 19)
- TPM3 (tropomyosin 3)
- STIP1 (stress induced phosphoprotein 1)
- MAGEL2 (MAGE family member L2)
- UNC93B1 (unc-93B1 regulator of TLR signaling)
- XKR5 (XK related 5)
- KLRG1 (killer cell lectin like receptor G1)
- ENC1 (ectodermal-neural cortex 1)
- DNAH2 (dynein axonemal heavy chain 2)
- ARL6 (ARF like GTPase 6)
- EZH2 (enhancer of zeste 2 polycomb repressive complex 2 subunit)
- GNAZ (G protein subunit alpha z)
- CPNE1 (copine 1)
- TIPARP (TCDD inducible poly(ADP-ribose) polymerase)
- RASGEF1B (RasGEF domain family member 1B)
- UBE2G1 (ubiquitin conjugating enzyme E2 G1)
- F2RL1 (F2R like trypsin receptor 1)
- SEMG1 (semenogelin 1)
- UBASH3B (ubiquitin associated and SH3 domain containing B)
- RTF1 (RTF1 homolog, Paf1/RNA polymerase II complex component)
- BMPER (BMP binding endothelial regulator)
- ZC3H7B (zinc finger CCCH-type containing 7B)
- TRIM27 (tripartite motif containing 27)
- GOLT1A (golgi transport 1A)
- CDIPT (CDP-diacylglycerol--inositol 3-phosphatidyltransferase)
- TAFA1 (TAFA chemokine like family member 1)
- IQGAP2 (IQ motif containing GTPase activating protein 2)
- C15orf61 (chromosome 15 open reading frame 61)
- IGF1R (insulin like growth factor 1 receptor)
- RICTOR (RPTOR independent companion of MTOR complex 2)
- G6PD (glucose-6-phosphate dehydrogenase)
- MMUT (methylmalonyl-CoA mutase)
- E2F8 (E2F transcription factor 8)
- YKT6 (YKT6 vesicular SNARE protein)
